WTAP_KD_GDS2010_69_human_HUVEC (umbilical vein endothelial cells)
Homo sapiens, Harmonizome dataset GEO Signatures of Differentially Expressed Genes for Gene Perturbations

Study: GDS2010
Link: http://www.ncbi.nlm.nih.gov/geo/query/acc.cgi?acc=GDS2010
Set type: gene perturbation
Association: gene-gene associations by differential expression of gene A following perturbation of gene B
Measurement: gene expression by microarray

Increased expression (218):
ZNF14, LUM, SERPINC1, LOC441124, INSC, BIN3, GRB2, TLCD4, FKBP5, ZNF334, REEP6, MTNR1B, SNX6, ACP5, FCHO2, RALB, BASP1, FAM153B, FABP2, TMEM117, ADCY8, TAC1, KANK2, SLC35G3, MARS2,
NPHS2, SLC44A3, RAPH1, HOTAIR, RCSD1, LOC100506538, GPR83, CLIC2, HES4, PXN-AS1, NAP1L2, HSD3B2, ATP2B4, LINC00298, ANAPC5, CSNK1G2, LGALSL, GET1, AADAC, EBI3, BLOC1S5, SHANK2, SSR3, IFI44L, ARHGEF7-AS2,
WFDC13, PSG1, LOC101929705, CXCL5, HOXB3, CSTL1, RSAD2, CSNK1A1, MAGEA8, PRUNE2, IFIT2, ZNF593, ETV6, ARHGAP22, PNLDC1, DHRSX, LOC101928211, LOC145474, SMIM17, LILRA4, NSUN2, LRRC3B, SLC2A12, TMEM272, NRG3,
FREM3, DNAJC13, RNF145, IL36B, GIPC1, LINC00921, LOC441666, GPR19, MRC1, RAP1GAP2, H2BC9, MTTP, PCDHB2, LRRC52, LOC648691, LRRC42, H2AC8, DEPDC7, TEX12, CCDST, ZNF576, MRPS16, DIRAS3, LINC00309, NFKBID,
CXCL2, METTL5, LOC285819, RBM20, ACOX2, LOC157562, PRELID3B, SLC68A1, PCDHB5, PRO2949, NOL10, NRAD1, SYNRG, LOC101928767, RNASE6, IL13RA2, CDH20, SLC31A1, PEX7, C3, ZNF630, ICAM5, KRTAP2-1, CPSF7, STK32B,
RRAGD, LMO1, IRGM, BCAS3, LCE1E, B3GALT2, TIMP4, INHBC, MME, CPA1, PAOX, VTN, IFIT1, C1S, H2AC5P, TAFA4, TSSK4, ITGA1, RELN, PPIE, LOC100507283, RBM12, NPTX2, SPINT2, LOC101927539,
KIAA1671, IFIT3, ZNG1A, SCN3B, LINC01142, ZNF556, DUS2, TRAPPC2, CES1, HCP5, LINC00901, ARHGAP32, HESX1, SCAMP1-AS1, RYR3, SPRY4, CDC42-IT1, PPP1R18, SYCP2L, PATL2, CHGB, HINT2, LOC100287387, ABRAXAS2, ANKRD1,
CCL20, CSRP1, RSAD1, PFKFB1, JAZF1-AS1, OLAH, PDE5A, MAN1C1, SLC7A11-AS1, PTPN12, BFSP2, HDHD5, LOC652993, OR5J2, BSPRY, GOT1L1, POU5F1P4, FAM167B, ANAPC10, LOC440704, HSD17B2, SMIM43, TGM5, CLCA3P, APOD,
SLC15A3, NALF2, IL7, GOLGA3, ATP5PF, ANTXR1, JAK3, LOC100128185, YIF1A, GPR4, MAGI2-IT1, MAFK, ZFY-AS1, MOB2, TMX1, CXXC1P1, ALDH9A1, LTA

Decreased expression (254):
ADGRG7, ADRA1A, APIP, APLP2, ARHGAP26-AS1, ARMC2, ARMC5, ARTN, ASCL1, ASTN1, ATP13A4, BCKDHB, BLNK, BRF1, C1QTNF1-AS1, CADM2-AS1, CAPN1, CAPZA3, CARF, CASC11, CASP4, CBY3, CCDC171, CCM2L, CCNA2,
CD1B, CDC14C, CDC20, CDIP1, CEACAM8, CELSR2, CEP44, CES1P1, CHRNB4, COL15A1, COLCA1, COLGALT1, COX6C, CRCP, CRISP3, CST1, CTXN1, CYSLTR2, DAOA-AS1, DEFB126, DGCR2, DIO3, DIRC1, DVL1, EIF4ENIF1,
EN1, ERLN, FAM3D, FAM66D, FGF13, FGFBP2, FHIP1A, FHL2, FIBP, FIGLA, FLJ37786, FSCN2, GCNT4, GCSAML-AS1, GGT5, GKN1, GLIS1, GNAT3, GRID2, GSDMC, GUCY1A2, H3C1, H3C8, HES7, HHCM,
HTATSF1, IDE, IFNA1, IGLV4-60, IL22RA2, INSL6, INTS4P1, INTS5, IQCF5, JADE1, KAZALD1, KCNJ11, KCNN1, KCTD9, KHDRBS2, KIR2DL4, KRT6A, KYAT3, LCN2, LEMD2, LGALS12, LHFPL4, LINC00485, LINC01098, LINC01103,
LINC01169, LINC01270, LINC01419, LINC02871, LOC100130429, LOC100130744, LOC100131860, LOC100288123, LOC100506236, LOC100507384, LOC101927058, LOC101927081, LOC101927138, LOC101927359, LOC101928401, LOC101929473, LOC101929570, LOC101929680, LOC283038, LOC283482, LOC285957, LOC286058, LOC399716, LOC644135, LOC645739,
LRP5L, MAB21L3, MGRN1, MICA, MIR3976HG, MMACHC, MMP16, MROH8, MTMR9, MYH13, NBR1, NDUFB6, NEDD1, NEK4, NEURL1B, NFASC, NIM1K, NIPA2, NME9, NOM1, NR2C2, NSG1, NTS, NUP153, NVL,
OAZ3, OGA, OPHN1, OPRL1, OR2W3, P3H1, PACS2, PARN, PCDHGB6, PDE6C, PF4V1, PKN2, PLD5, PLK1, PLPBP, PLXNC1, PPP1R27, PRAC2, PTGER2, PTTG2, PYM1, RAB11FIP2, RABEPK, RAC3, RAVER1,
RBM12B-AS1, RFX5, RGS13, RGS17, RIPPLY1, RNF152, RPH3A, RPUSD4, RRN3P1, RTL8A, RTP3, SAXO2, SCART1, SCNN1B, SEC11A, SELENOS, SERPINB12, SF3B2, SHARPIN, SLC16A9, SLC26A3, SLC35A2, SLC35B2, SLC44A3-AS1, SMG1P2,
SMYD3, SNHG12, SNX29, SPACA4, SSR4P1, SSX7, STAC, STEAP1B, STK38, SYN3, SYTL1, TACR3, TAF3, TBC1D10C, TBC1D29P, TCAF1, TECPR2, TGDS, THOC1, TMED4, TMEM130, TMEM158, TMEM160, TMEM52B, TMEM63B,
TMSB15A, TMUB1, TNMD, TNNI2, TOB2, TPSG1, TSLP, TSPAN13, TUBGCP6, UBAP2, UBE3C, UNC93B1, USP27X, USP48, VSTM2A-OT1, WDFY3, WDR75, XCL1, XPO4, XXYLT1, ZDHHC2, ZNF107, ZNF165, ZNF3, ZNF497,
ZNF527, ZNF584, ZNF621, ZNF674-AS1
